Hbo1 Myst2 Uwb1 289 GSE101972 1
Homo sapiens, Enrichr library RNAseq Automatic GEO Signatures Human

Study: GSE101972
Set type: genes differentially expressed between conditions of a GEO RNA-seq study

Up-regulated or higher (250):
MAPK8IP2, APLP1, H2BC20P, SLFN5, MYCBP2, TANC2, MYL2, SPTLC3, ANKRD19P, DCP1A, PCF11, ELAVL2, EPB41L3, TLE4, KIR3DX1, AKTIP, CDYL2, TRABD2A, H2BC5, TPM2, BRSK2, CRAMP1, UBR1, FABP3, NR2C2,
AC090505.5, PDE2A, PEAR1, SORBS1, B3GNT7, LPAL2, SHANK3, KITLG, MCEMP1, COL25A1, GASK1B, PDCD1LG2, ZSWIM3, PWWP3B, CLK1, DOCK4, PPP2R5B, MEGF11, KRT8P48, CLASP2, KMT2A, DGCR5, GPX8, SMIM11B, NXPH4,
MFAP5, RBP1, KLF2, FAM78B, NNAT, DRC3, BRCA2, GLIPR1, RP5-1052I5.2, AHNAK2, TMPRSS9, EPM2A, FRYL, HLA-H, MMP2, NOS1AP, DOCK2, SALL1, DOCK9, MINAR1, TNFSF18, COX20P1, CYP4F12, SSR4P1, LHX1,
ATP1A3, PRKXP1, NRP2, SLC25A53, RP11-778D9.4, BMS1P8, RP5-864K19.6, STK32A, KLF1, SLC4A5, SMOC1, ZFP36L2, IL20RB, SGCB, ZHX1, PTPRN, CACNA1D, S100A6, TP53I3, KLF4, TSPAN8, VN1R81P, SAMD9, RP11-456P18.2, LGR6,
IFI16, CARD6, CDSN, ALOX5AP, IGSF5, ADARB1, TMEM163, TCF4, GRK4, TULP1, ETV1, SHOX2, UBR3, BEX1, GRAMD1B, BMS1P7, H3C8, MYO5A, HLA-DOB, DRD2, CEP350, KSR2, PRR19, CEMP1, ZFYVE26,
PRR4, RP11-343C2.9, FAM43A, FBXL7, C8orf48, HNRNPA3P6, FAT4, SCN8A, AMMECR1, FER, GRAMD4P3, KNL1, CPA4, MED13L, MED13, PLEKHA7, IDS, GLI3, NUDT11, CRLF1, ANO1, A2M, TFEB, ATOH8, CRKL,
MYLK, ESRRG, KBTBD11-OT1, GPM6B, RCOR1, ZBTB43, ABCC5, KRT16, NPIPB4, RYR2, VWA5B2, IGFBPL1, TXNDC17, MAP1B, FCRL5, PNN, SPOCD1, HPSE, CBX2, RAP2B, IQGAP2, ECM2, TSSK5P, ZNF221, TMEM156,
PAPPA2, RP11-23J9.7, RPL36A-HNRNPH2, LRAT, SLFNL1, RP11-723O4.6, NKAIN4, RP11-20I20.1, NKX6-1, ALCAM, PLVAP, FLRT2, ADGRG4, DYSF, UNC80, SMG1P1, JAZF1, VIM, BCAT1, BMS1P11, MAPRE2, CAMK2N2, INPP4B, SYBU, NRGN,
CACNA2D1, CHORDC1, NT5C1B, TAS2R5, CENPV, GALNT4, SMPD3, HKDC1, TRHDE, NECTIN3, MSI1, SNX15, AK4P1, AC013264.1, RNF38, FAR2, H4C8, SELL, DGKI, HYAL3, GAS2, TRIM36, SLC5A3, MECOM, NPAS2,
RBM15, KCNG4, DCBLD1, SYNPO, SYT14, DPF3, PCDHA8, NR0B2, CSRNP2, GABRB2, CUX2, VEPH1, MPDZ, CTD-2192J16.17, HELZ, HEY1, GOLGA3, SLIT2, HIPK1, QRFP, DPYSL5, NRARP, FOXQ1, AKAP13, NPM1P39

Down-regulated or lower (250):
AC255361.1, ACKR3, ACSL1, ACTG1P1, ADA, ADAMTS5, ADGRL1, AKR1B1, AMN, ANKRD65, ANKS4B, AP000687.1, APOE, ARHGAP30, ARHGAP8, ARL6IP4, ASB13, ASIC1, ASPHD1, ASS1, ASTN1, ATP10A, ATP6V1B1, BCKDK, BHMT2,
BTBD2, C11orf71, C1orf210, C1QTNF3-AMACR, C3, CA2, CACNA1F, CD14, CD9, CDH5, CERS4, CGREF1, CHLSN, CLMN, COL18A1, COL26A1, COMT, CP, CPNE5, CPVL, CPXM1, CPZ, CREB3L2, CRTAP, CRYL1,
CTD-2021A8.3, CTPS2, CTSH, DDX43, DEPTOR, DNAJC19P9, DNPH1, DPAGT1, EFNB3, EIF2S2P4, ENAM, ENDOD1, EPHX3, ERP27, ERRFI1, FAS, FAT2, FBLN1, FBLN2, FBLN7, FKBP10, FLOT1, FOLR1, FOXP2, FPGT-TNNI3K,
GAA, GALK1, GALNT3, GATA3, GATD3, GFRA1, GPCPD1, GSTM4, GUSB, GYPC, H2AJ, H2BC19P, H6PD, HADH, HDHD2, IGFBP2, IGFBP7, IL1B, IL32, INSL3, KAT7, KCTD20, KLHL30, KLHL35, KRTCAP3,
KYAT1, LA16C-306E5.2, LDHAP3, LGMN, LGR4, LIMA1, LLNLF-173C4.2, LPAR1, LRG1, LRRC41, LRRC8D, LTK, LYN, MALL, MAN2B1, MAPDA, MATN2, MB, MEIOB, MELTF, MFGE8, MICAL2, MLPH, MND1, MOXD1,
MUC20, MXRA8, MYH14, MYLIP, MYO3B, NCCRP1, NHERF1, NME4, NOMO2, NPRL3, NR4A1, OOEP, P2RY11, P3H2, PADI2, PCDHAC1, PCED1B, PCID2, PDE6B, PDIA4, PDPN, PDZK1IP1, PFKL, PIGT, PIGV,
PLAT, PLEKHA4, PLEKHG6, PLTP, POC1B-GALNT4, PODN, POLE2, POR, PORCN, PROM2, PRR14, PRSS12, PRTG, PWP2, R3HDM2, RAB20, RAB32, RAB9A, RAI14, RASSF4, RBBP8NL, RBP7, RGS20, RHBDD2, RHBDF2,
RHEBP1, RHOU, RNF135, RP11-163O19.8, RP11-196G11.1, RP11-287D1.3, RP11-514P8.6, RP11-885L14.1, RP5-1021I20.4, RPL7P23, S100A9, S1PR2, SCARF1, SCML1, SEC23B, SEMA6B, SERPINA1, SERPING1, SHFL, SI, SIGMAR1, SLAMF8, SLC20A2, SLC51A, SLC6A12,
SLC9A8, SLFN11, SMC1B, SMIM19, SMO, SNTB1, SPARC, SRGN, ST6GAL2, SUMF2, SVIL2P, SYNE4, TAF12, TAPBP, TBC1D3K, TCAM1P, TESC, THEM6, TMC5, TMEM161A, TMEM176A, TMEM176B, TMEM205, TMEM35B, TMEM61,
TMEM88, TNFRSF18, TNNI3, TNS4, TRAPPC6A, TSEN34, TSPAN11, TSTD1, TTC19, TUB, TYMS, UACA, UBAC2, UBE2L6, UNC5A, UPK3BL1, VDAC1, VGLL1, VWA1, WFDC2, XKR7, ZDHHC4, ZHX2, ZNF395, ZNF624
